# ARID1A (DataSet_01_345)

Organism: Homo sapiens
Source: KnockTF
Method: differential expression after knockdown or knockout of a transcription factor or cofactor; direction is not given

Most changed genes, in the source's order (500):
CCL2, ACTC1, THY1, SERPINE2, BGN, MAMDC2, PTGS2, NTF3, LIMCH1, CSF3, CPA4, CXCL5, C1QTNF5, CSF2, PRRX2, FOS, MAOA, CDH11, STC1, CCL20, NGF, CLIC3, UCHL1, TNFRSF11B, LYPD1,
CCND2, CRISPLD2, CYGB, HS3ST3A1, SHISAL1, CCL13, DIRAS3, ESM1, KYNU, ALPK2, ESAM, ANGPTL4, IGFBP3, TMEM158, MT1G, ITGA2, TLE4, HSD11B1, CGNL1, ARPC1B, NUPR1, MMP1, VIPR1, NPPB, NEFM,
SULF1, DAB2, SPOCK1, PLD1, MN1, RPS7, CLEC2D, CERS6, RPL36A, FZD4, DUSP5, PLAC9, KIT, FNDC1, TGM2, RPL21, PLAT, CEMIP, MFAP5, IL1A, MLPH, EDIL3, DEPTOR, SCG5, ST6GALNAC5,
OXTR, SAA1, PMP22, CXCL12, BDNF, CKB, ZBTB16, CABLES1, C1R, GNG12, TMTC1, LIMS2, PTGFRN, ANXA10, SYNC, CYBRD1, LYPD6B, TRIM58, POTEE, ASAP3, ALOX5AP, COL3A1, ACTA2, ITGA11, EIF3CL,
APP, EFEMP1, TBX2, RNF150, GAS1, DIO2, ZNF175, AQP12B, GREM1, MXRA5, PSG3, RGS4, MFGE8, RASD1, FBLN5, FABP4, NRXN3, LRRC38, TEK, CNN1, MATN2, MAP1B, SNORA79, LAMA4, IGFBP6,
PHACTR2, SYNM, PHGDH, SERPINH1, ALDH1A3, IL11, LMOD1, PTGER2, GBP4, MT1X, IL6, NRCAM, TCF21, LDB2, INSC, PSG9, NTN4, SHROOM3, TFPI, TUFT1, PLCB1, PLAU, COL4A1, FAP, CCN1,
FAM167A, TNC, TPM1, GDF15, ERO1A, UGCG, PDPN, JAM3, NXN, CLEC2B, ATP9A, SEL1L3, ITGA10, RPL26, NFIB, IL1B, FLRT3, MEX3B, ZNF585A, CRIM1, IMPA2, TXNIP, VAT1L, FOSB, EXT1,
BIRC3, CCN3, LOX, DMBT1, FBLN2, RHOJ, NRP1, NEDD4L, GALNT1, PXDN, TXNDC5, TGDS, NEK7, SNCAIP, ATP2B4, NIBAN1, PHLDA1, PPP1R13B, ADORA2B, DAAM1, G0S2, H4C15, SCN9A, ARSI, KLK3,
PPP4R4, ZFPM2, ADARB1, ARID5B, SLC20A2, PRUNE2, APCDD1L, SDC1, PAPSS2, DAW1, LOC344595, CHCHD10, ADAM9, TELO2, SLC7A5, CYP2S1, CAVIN2, RPL29, CPXM2, NCKAP1, PRSS23, SNORA10, FBN2, MICAL2, OPTN,
PSG5, LOC100190986, NOMO3, HOXA5, MFAP4, LOC100132247, PDGFRB, BCAR3, H4C3, ZFP36, BST1, PAPPA, ZBTB20, OSBPL10, CNTNAP1, TMOD2, GK, HSPB6, RASGRP3, HHIP, SERPINB2, CDC42EP5, ACTG2, DHRS3, SEC14L2,
IL15, LCP1, CPE, SNHG9, PLIN5, SFRP1, KCNK2, RFLNA, SLC3A2, GULP1, IRS2, FLJ40504, RGS17, TNFRSF10D, CAP2, MRGPRF, PRDM1, CSF2RB, TPI1, GAS6, WDR1, MYL9, TCF7, KANK1, PSG4,
MAFF, OSR1, ADORA3, KLF2, CRYAB, PRKD1, NRIP3, KRT80, ANAPC7, BMP6, BLOC1S1, TMEM47, SLC6A15, NPTX1, SCARNA18, EFNB2, JAK1, GJA1, ACOT1, CSPG4, ENO2, FAT1, TUBB6, ARNT2, ABTB3,
SGK1, FKBP5, GPR176, RPPH1, MIR503HG, NDUFB4, SMIM43, STXBP2, PFKFB4, PKP2, MYLK, IFIT1, XPOT, H2AC20, ARHGEF5, COL16A1, SAA4, LY6E, LMO4, ADGRL4, SNX30, OSBPL1A, LBH, DNER, LRP3,
COL1A2, PODXL, RRM2, SNORD78, KCTD20, NHSL3, TMEM171, C1S, NACA4P, COA3, KAT2B, CIP2A, ATP8B1, ATP8B2, LSM2, F2RL3, BNC2, CDH5, ANKRD13A, FAM107B, PRKCH, ADCY7, CYP4B1, STK38, S1PR3,
LOC100128881, ITGB3BP, F2RL1, SLC8B1, DBNDD2, IRX3, NCALD, RPL10A, TRIM6, F3, PSAT1, GLIPR2, VOPP1, HCG4, BDKRB1, EPAS1, TNS3, IL33, SVIL, DCBLD2, VCL, CUL4B, TBC1D2, CNKSR3, RHOD,
ZC3H12A, ZNF583, EVA1A, HOXA4, BOK, IFI16, ELFN2, JOSD2, ZNF486, PEA15, UCP2, RPS15, MGC87042, MGAT4B, FPR1, AXL, VEGFC, HSD17B2, GRPEL1, PICALM, CMKLR2, SMAD6, WNK4, PRSS3, HOXB5,
RPS6KA2, PIK3IP1, ARSJ, LOC100129034, ANKRD37, MME, GTF2IP1, MBNL1, RPL26L1, SCP2, PCDH18, BMP2, TXNRD1, GFI1, PDCD1LG2, SLC7A14, CYP2U1, DDIT4, MMD, GPHRB, CHST3, ZNF792, RABGAP1, KANK2, PDE4C,
TSPAN3, DOP1B, PSG1, PALLD, NOTCH3, TM7SF3, PGF, KCNJ8, SCD5, CA2, ALDH1B1, CDC42EP3, CSGALNACT2, RPL7, MAFB, TRIB2, B3GNT1, TMEFF2, DDAH1, TAGLN, UBA7, SEMA3E, STEAP1, RPS21, SCARA3,
SNORA57, HPCAL1, TLE3, GNAQ, TLCD1, CLDN1, ABLIM3, SOX17, LYSMD2, SH3PXD2A, HECW2, NAPG, MTHFD2L, TRAF5, PELI2, FBXO9, RAB3GAP1, LXN, SLC5A6, FBXL21P, CATSPER2, IGFBP7, FAR2, EZR, PIM1,
LIMA1, IL7R, MEG3, CALD1, SLC44A4, GEMIN6, SULT1A1, CASZ1, GABBR2, TFPI2, LOC644936, NLRC5, RNF24, TLN2, FBL, RTN1, LGALS3BP, TAGLN2, NPDC1, SNX8, SEM1, H2AC18, RAB36, GPR37, REXO4
